# Lopinavir_LS 180

Organism: Homo sapiens
Source: Harmonizome dataset Tahoe Therapeutics Tahoe 100M Perturbation Atlas
Set type: drug perturbation
Association: gene-drug perturbation associations by differential expression of gene following drug perturbation
Measurement: gene expression by RNA-seq

Lopinavir perturbation in LS 180 cell line (Tahoe Therapeutics)

Increased expression (100):
- HSPA5 (heat shock protein family A (Hsp70) member 5)
- MDM2 (MDM2 proto-oncogene)
- EREG (epiregulin)
- ANKRD11 (ankyrin repeat domain 11)
- LMO7 (LIM domain 7)
- GFPT1 (glutamine--fructose-6-phosphate transaminase 1)
- AHNAK (AHNAK nucleoprotein)
- ZFAND3 (zinc finger AN1-type containing 3)
- HSP90B1 (heat shock protein 90 beta family member 1)
- KDM3A (lysine demethylase 3A)
- KRT8 (keratin 8)
- PLEC (plectin)
- ERRFI1 (ERBB receptor feedback inhibitor 1)
- RAB3GAP1 (RAB3 GTPase activating protein catalytic subunit 1)
- KLF5 (KLF transcription factor 5)
- EPS8 (EGFR pathway substrate 8, signaling adaptor)
- MYO5B (myosin VB)
- PPP2R2A (protein phosphatase 2 regulatory subunit Balpha)
- MARCHF6 (membrane associated ring-CH-type finger 6)
- GARS1 (glycyl-tRNA synthetase 1)
- HDLBP (high density lipoprotein binding protein)
- MYH9 (myosin heavy chain 9)
- HSPA8 (heat shock protein family A (Hsp70) member 8)
- TFG (trafficking from ER to golgi regulator)
- TNFRSF10B (TNF receptor superfamily member 10b)
- RAD21 (RAD21 cohesin complex component)
- DYRK1A (dual specificity tyrosine phosphorylation regulated kinase 1A)
- WAC (WW domain containing adaptor with coiled-coil)
- TMSB4X (thymosin beta 4 X-linked)
- EEF1A1 (eukaryotic translation elongation factor 1 alpha 1)
- RBM39 (RNA binding motif protein 39)
- OGA (O-GlcNAcase)
- RPL4 (ribosomal protein L4)
- USP3 (ubiquitin specific peptidase 3)
- PUM2 (pumilio RNA binding family member 2)
- ARHGAP29 (Rho GTPase activating protein 29)
- RAB1A (RAB1A, member RAS oncogene family)
- RPL3 (ribosomal protein L3)
- TNKS (tankyrase)
- YME1L1 (YME1 like 1 ATPase)
- IARS1 (isoleucyl-tRNA synthetase 1)
- AFDN (afadin, adherens junction formation factor)
- MED13L (mediator complex subunit 13L)
- ARFGEF2 (ARF guanine nucleotide exchange factor 2)
- CTNNA1 (catenin alpha 1)
- GDF15 (growth differentiation factor 15)
- GRB10 (growth factor receptor bound protein 10)
- ZFC3H1 (zinc finger C3H1-type containing)
- NPM1 (nucleophosmin 1)
- ARF1 (ARF GTPase 1)
- H1-0 (H1.0 linker histone)
- SLC7A11 (solute carrier family 7 member 11)
- TPT1 (tumor protein, translationally-controlled 1)
- NEK7 (NIMA related kinase 7)
- H1-4 (H1.4 linker histone, cluster member)
- RLF (RLF zinc finger)
- PRRC1 (proline rich coiled-coil 1)
- MBNL2 (muscleblind like splicing regulator 2)
- UBQLN1 (ubiquilin 1)
- EWSR1 (EWS RNA binding protein 1)
- BZW1 (basic leucine zipper and W2 domains 1)
- SPTBN1 (spectrin beta, non-erythrocytic 1)
- UBR4 (ubiquitin protein ligase E3 component n-recognin 4)
- TRA2A (transformer 2 alpha homolog)
- CTNND1 (catenin delta 1)
- NCKAP1 (NCK associated protein 1)
- NUP58 (nucleoporin 58)
- TAF1D (TATA-box binding protein associated factor, RNA polymerase I subunit D)
- PPP6R3 (protein phosphatase 6 regulatory subunit 3)
- CTBP2 (C-terminal binding protein 2)
- MARK3 (microtubule affinity regulating kinase 3)
- COG5 (component of oligomeric golgi complex 5)
- HELZ (helicase with zinc finger)
- MARS1 (methionyl-tRNA synthetase 1)
- RPL6 (ribosomal protein L6)
- RNF145 (ring finger protein 145)
- PSMD14 (proteasome 26S subunit, non-ATPase 14)
- PSAT1 (phosphoserine aminotransferase 1)
- COPB2 (coat protein complex I subunit beta 2)
- NAMPT (nicotinamide phosphoribosyltransferase)
- COPA (coat protein complex I subunit alpha)
- KDM6A (lysine demethylase 6A)
- RTN3 (reticulon 3)
- H2AC6 (H2A clustered histone 6)
- UBE2D3 (ubiquitin conjugating enzyme E2 D3)
- TES (testin LIM domain protein)
- EIF4B (eukaryotic translation initiation factor 4B)
- NUMA1 (nuclear mitotic apparatus protein 1)
- PJA2 (praja ring finger ubiquitin ligase 2)
- STT3B (STT3 oligosaccharyltransferase complex catalytic subunit B)
- EIF4A2 (eukaryotic translation initiation factor 4A2)
- SAFB (scaffold attachment factor B)
- PREPL (prolyl endopeptidase like)
- PDIA4 (protein disulfide isomerase family A member 4)
- XPR1 (xenotropic and polytropic retrovirus receptor 1)
- HBP1 (HMG-box transcription factor 1)
- DHX15 (DEAH-box helicase 15)
- TOP2B (DNA topoisomerase II beta)
- CANX (calnexin)
- SEC24D (SEC24 homolog D, COPII component)

Decreased expression (100):
- MUC6 (mucin 6, oligomeric mucus/gel-forming (gene/pseudogene))
- GAPDH (glyceraldehyde-3-phosphate dehydrogenase)
- PTMA (prothymosin alpha)
- NPSR1 (neuropeptide S receptor 1)
- TMSB10 (thymosin beta 10)
- NALF1 (NALCN channel auxiliary factor 1)
- MUC5AC (mucin 5AC, oligomeric mucus/gel-forming)
- RPS6 (ribosomal protein S6)
- HSP90AA1 (heat shock protein 90 alpha family class A member 1)
- NDRG1 (N-myc downstream regulated 1)
- PABPC1 (poly(A) binding protein cytoplasmic 1)
- TNS4 (tensin 4)
- ITGA6 (integrin subunit alpha 6)
- ATP1B1 (ATPase Na+/K+ transporting subunit beta 1)
- SLC12A2 (solute carrier family 12 member 2)
- FTL (ferritin light chain)
- RPS19 (ribosomal protein S19)
- PHLDA1 (pleckstrin homology like domain family A member 1)
- EZR (ezrin)
- POTEF (POTE ankyrin domain family member F)
- ALCAM (activated leukocyte cell adhesion molecule)
- CEMIP (cell migration inducing hyaluronidase 1)
- LDHA (lactate dehydrogenase A)
- HMGA1 (high mobility group AT-hook 1)
- GPRC5A (G protein-coupled receptor class C group 5 member A)
- GCC2 (GRIP and coiled-coil domain containing 2)
- PDE4D (phosphodiesterase 4D)
- MT2A (metallothionein 2A)
- S100A6 (S100 calcium binding protein A6)
- RPS8 (ribosomal protein S8)
- FOS (Fos proto-oncogene, AP-1 transcription factor subunit)
- ITPR2 (inositol 1,4,5-trisphosphate receptor type 2)
- RPL36 (ribosomal protein L36)
- GMDS (GDP-mannose 4,6-dehydratase)
- RPL35A (ribosomal protein L35a)
- LOC102724023 (glutamine amidotransferase class 1 domain containing 3B)
- GREB1L (GREB1 like retinoic acid receptor coactivator)
- CADPS (calcium dependent secretion activator)
- PTPRK (protein tyrosine phosphatase receptor type K)
- CALB1 (calbindin 1)
- MLEC (malectin)
- RPL37A (ribosomal protein L37a)
- PPARG (peroxisome proliferator activated receptor gamma)
- EGR1 (early growth response 1)
- RPL9 (ribosomal protein L9)
- LRBA (LPS responsive beige-like anchor protein)
- MUC5B (mucin 5B, oligomeric mucus/gel-forming)
- AKAP9 (A-kinase anchoring protein 9)
- KRT19 (keratin 19)
- PTEN (phosphatase and tensin homolog)
- P4HA1 (prolyl 4-hydroxylase subunit alpha 1)
- PCBP2 (poly(rC) binding protein 2)
- RPLP2 (ribosomal protein lateral stalk subunit P2)
- RPS23 (ribosomal protein S23)
- RPL12 (ribosomal protein L12)
- TPM4 (tropomyosin 4)
- RPLP1 (ribosomal protein lateral stalk subunit P1)
- PKM (pyruvate kinase M1/2)
- SERPINB1 (serpin family B member 1)
- CD46 (CD46 molecule)
- PFN1 (profilin 1)
- KTN1 (kinectin 1)
- GPHN (gephyrin)
- RBM25 (RNA binding motif protein 25)
- FOSL1 (FOS like 1, AP-1 transcription factor subunit)
- RPL5 (ribosomal protein L5)
- ENO1 (enolase 1)
- RPS29 (ribosomal protein S29)
- CALM1 (calmodulin 1)
- VDAC1 (voltage dependent anion channel 1)
- TMBIM6 (transmembrane BAX inhibitor motif containing 6)
- PPDPF (pancreatic progenitor cell differentiation and proliferation factor)
- BIRC6 (baculoviral IAP repeat containing 6)
- RPS3 (ribosomal protein S3)
- ZFP36L2 (ZFP36 like 2 zinc finger CCCH-type)
- VEGFA (vascular endothelial growth factor A)
- TRIM2 (tripartite motif containing 2)
- S100A10 (S100 calcium binding protein A10)
- PTPRR (protein tyrosine phosphatase receptor type R)
- PERP (p53 apoptosis effector related to PMP22)
- PATJ (PATJ crumbs cell polarity complex component)
- RPL31 (ribosomal protein L31)
- ZBTB20 (zinc finger and BTB domain containing 20)
- CLDN4 (claudin 4)
- TBC1D5 (TBC1 domain family member 5)
- MAML2 (mastermind like transcriptional coactivator 2)
- RNF217 (ring finger protein 217)
- RPS13 (ribosomal protein S13)
- KLF3 (KLF transcription factor 3)
- ANTXR2 (ANTXR cell adhesion molecule 2)
- CLDN7 (claudin 7)
- BPTF (bromodomain PHD finger transcription factor)
- BCAT1 (branched chain amino acid transaminase 1)
- GRIN2B (glutamate ionotropic receptor NMDA type subunit 2B)
- RPS12 (ribosomal protein S12)
- LAMA4 (laminin subunit alpha 4)
- CYB5R3 (cytochrome b5 reductase 3)
- RBM47 (RNA binding motif protein 47)
- ETS2 (ETS proto-oncogene 2, transcription factor)
- UQCRB (ubiquinol-cytochrome c reductase binding protein)
